Organism: Homo sapiens
Source: Harmonizome dataset LINCS L1000 CMAP Signatures of Differentially Expressed Genes for Small Molecules
Set type: small molecule perturbation
Association: gene-small molecule associations by differential expression of gene following small molecule perturbation
Measurement: gene expression by L1000 assay

Increased expression (67):
AKAP8L, APOD, AQP3, AREG, ASNS, ATF3, ATP1B1, BAG2, BHLHE40, CD55, CDKN1C, CHIC2, CXCL11, CXCL14, DAAM1, DDX3Y, DUSP2, DUSP5, EGR1, EGR3, EIF1AY, ELL2, FAM30A, FIS1, FOLR1,
FOSB, FOSL1, GABPB1, GPX3, HES1, ICAM1, IER3, IKZF1, IL6R, INHBA, JUNB, JUND, KDM5B, KDM5D, KLF2, KLF6, KLHL24, LTBP3, MAP7, MAST4, MCL1, ME1, MYC, NFIL3, NRIP1,
PDLIM4, PHACTR2, PHLDA2, PLOD2, PPP1R2, RBPMS, RGS2, SEC14L1, SERPINE1, SF1, SMAD3, SOD2, STK17A, TCIM, TFF3, TNFRSF10B, ZFP36

Decreased expression (70):
1060P11.3, ADGRL2, ADIRF, ANPEP, ANXA1, ANXA2, ANXA4, ARL4C, ATF5, AZGP1, BEX1, BGN, CAV1, CAV2, CD200, CD24, CD40, CDH1, CEP15, CLDN18, COL1A2, CPA3, CTNND1, CYP4B1, DCN,
DEFB1, DPYSL2, DSCC1, EIF5, EPAS1, ERBB4, EXT1, FGFR2, FHL1, FLRT3, FUBP1, GATM, GJA1, GNG11, GPNMB, HELLS, HSPA1A, ID4, IGFBP7, IL1R1, JCHAIN, KCTD12, LAMP3, MAPT, MTSS1,
MXRA5, NDNF, NPDC1, PAFAH1B1, PAPSS2, PDZK1IP1, PPP1R3C, PTN, PTPRK, RFNG, SERINC5, SIRPA, SLC1A1, SLC35E2B, SRGN, SYBU, TRIM2, WNT5A, XIST, ZNF395

Set: BRD-K06198550_-666_HEPG2_6.0_h_10.0_um
